# CPC012 HCC515 6H-BRD-A20697603-10.0

Organism: Homo sapiens
Source: Enrichr library LINCS L1000 Chem Pert
Set type: genes differentially expressed after treatment with a drug or compound
Resource: https://clue.io/

Up-regulated or higher (67):
- ABCB6 (ATP binding cassette subfamily B member 6 (LAN blood group))
- ANKRA2 (ankyrin repeat family A member 2)
- APEH (acylaminoacyl-peptide hydrolase)
- ARHGAP28 (Rho GTPase activating protein 28)
- ATP2C1 (ATPase secretory pathway Ca2+ transporting 1)
- BSPRY (B-box and SPRY domain containing)
- C5 (complement C5)
- C6orf62 (chromosome 6 open reading frame 62)
- CA12 (carbonic anhydrase 12)
- CCKAR (cholecystokinin A receptor)
- CENPC (centromere protein C)
- CFH (complement factor H)
- CLCN7 (Cl-/H+ antiporter 7)
- CNTN1 (contactin 1)
- COL11A2 (collagen type XI alpha 2 chain)
- CORO1A (coronin 1A)
- CRBN (cereblon)
- CYP3A43 (cytochrome P450 family 3 subfamily A member 43)
- DICER1 (dicer 1, ribonuclease III)
- EML3 (EMAP like 3)
- ERG28 (ergosterol biosynthesis 28 homolog)
- FNBP1 (formin binding protein 1)
- GAPDH (glyceraldehyde-3-phosphate dehydrogenase)
- HCG4B (HLA complex group 4B)
- HNRNPH2 (heterogeneous nuclear ribonucleoprotein H2)
- HSP90B1 (heat shock protein 90 beta family member 1)
- HSPG2 (heparan sulfate proteoglycan 2)
- HSPH1 (heat shock protein family H (Hsp110) member 1)
- HUS1 (HUS1 checkpoint clamp component)
- IDH1 (isocitrate dehydrogenase (NADP(+)) 1)
- IFNA2 (interferon alpha 2)
- IFT74 (intraflagellar transport 74)
- IGHM (immunoglobulin heavy constant mu)
- ITGA2 (integrin subunit alpha 2)
- ITGB4 (integrin subunit beta 4)
- KLHL21 (kelch like family member 21)
- MELK (maternal embryonic leucine zipper kinase)
- MIS18A (MIS18 kinetochore protein A)
- NAXD (NAD(P)HX dehydratase)
- NQO2 (N-ribosyldihydronicotinamide:quinone dehydrogenase 2)
- NR0B1 (nuclear receptor subfamily 0 group B member 1)
- NR0B2 (nuclear receptor subfamily 0 group B member 2)
- NREP (neuronal regeneration related protein)
- PGAM1 (phosphoglycerate mutase 1)
- PHGDH (phosphoglycerate dehydrogenase)
- PLSCR2 (phospholipid scramblase 2)
- PLXNA1 (plexin A1)
- PRX (periaxin)
- PTK2B (protein tyrosine kinase 2 beta)
- PTMA (prothymosin alpha)
- RFPL2 (ret finger protein like 2)
- RGS5 (regulator of G protein signaling 5)
- RIMS2 (regulating synaptic membrane exocytosis 2)
- RPL18 (ribosomal protein L18)
- RPS6KB1 (ribosomal protein S6 kinase B1)
- SIKE1 (suppressor of IKBKE 1)
- SLC22A1 (solute carrier family 22 member 1)
- SLC29A1 (solute carrier family 29 member 1 (Augustine blood group))
- SLC3A2 (solute carrier family 3 member 2)
- SOD2 (superoxide dismutase 2)
- SOX11 (SRY-box transcription factor 11)
- SPINK2 (serine peptidase inhibitor Kazal type 2)
- SYNRG (synergin gamma)
- VAMP2 (vesicle associated membrane protein 2)
- WASHC3 (WASH complex subunit 3)
- XK (X-linked Kx blood group antigen, Kell and VPS13A binding protein)
- ZNF586 (zinc finger protein 586)

Down-regulated or lower (26):
ADCK2, ALDH6A1, APBB3, APOA1, ARHGAP32, ARHGAP33, BTBD3, CALM1, CCDC81, CMA1, DCAF6, EIF5B, EPB41L1, FAIM, FER, HBB, KYAT3, LAMB4, MFNG, MIF, MTCL1, NR1H2, RREB1, SLC26A1, TMT1A,
WWC2
